Set: CPC014 MCF7 6H-hy-11004-10.0
Species: Homo sapiens
Database: Enrichr library LINCS L1000 Chem Pert
Set type: genes differentially expressed after treatment with a drug or compound
Resource: https://clue.io/

Up-regulated or higher (15):
KIF3C, TMEM230, MTMR7, APMAP, AGRN, DGCR6L, ERG28, CBLL1, ITGA2, SHTN1, CXCR5, ATP2B4, CCND2, KIF3B, CAPN10

Down-regulated or lower (32):
- CDK5R1 (cyclin dependent kinase 5 regulatory subunit 1)
- PFKL (phosphofructokinase, liver type)
- CYLD (CYLD lysine 63 deubiquitinase)
- FUBP1 (far upstream element binding protein 1)
- MTCL1 (microtubule crosslinking factor 1)
- OPLAH (5-oxoprolinase, ATP-hydrolysing)
- MELK (maternal embryonic leucine zipper kinase)
- ARHGAP33 (Rho GTPase activating protein 33)
- ARHGAP35 (Rho GTPase activating protein 35)
- EXOSC5 (exosome component 5)
- MAN2B1 (mannosidase alpha class 2B member 1)
- DNAJC1 (DnaJ heat shock protein family (Hsp40) member C1)
- DENND1A (DENN domain containing 1A)
- IARS2 (isoleucyl-tRNA synthetase 2, mitochondrial)
- CMPK1 (cytidine/uridine monophosphate kinase 1)
- CPNE3 (copine 3)
- SPEN (spen family transcriptional repressor)
- BSPRY (B-box and SPRY domain containing)
- CBX8 (chromobox 8)
- BHLHE40 (basic helix-loop-helix family member e40)
- TIPARP (TCDD inducible poly(ADP-ribose) polymerase)
- DPP6 (dipeptidyl peptidase like 6)
- KLHL21 (kelch like family member 21)
- AMACR (alpha-methylacyl-CoA racemase)
- CADM4 (cell adhesion molecule 4)
- PVR (PVR cell adhesion molecule)
- CREBL2 (cAMP responsive element binding protein like 2)
- PLK1 (polo like kinase 1)
- CAPNS1 (calpain small subunit 1)
- CDC40 (cell division cycle 40)
- FOXC2 (forkhead box C2)
- ATP2B2 (ATPase plasma membrane Ca2+ transporting 2)
